ARAF knockdown 96h MCF7
Homo sapiens, Enrichr library L1000 Kinase and GPCR Perturbations

Set type: genes differentially expressed after knockdown, knockout, mutation or overexpression of the named gene
Resource: https://clue.io/

Up-regulated or higher (300):
AAK1, ACAP2, ADAMTS20, ADCY9, ADGRV1, ADRA1A, AFF2, AK2, AP3S2, AP4E1, AQP6, AQR, ARHGAP24, ARHGAP28, ARHGEF15, ARHGEF28, ARL4D, ARL6IP1, ARPIN, ARSB, ASAH1, ASAP3, ASCL3, ASIC3, ATF7,
ATP6V1D, ATR, BIN3-IT1, BTRC, C10orf88, C5AR2, CCDC144A, CCL23, CCZ1, CDH20, CDK20, CEP63, CHRNB3, CHRNB4, CLK3, CLTCL1, CNNM2, CNOT4, CNTN5, CNTNAP3B, COLEC10, COX15, CRHR2, CRTAC1, CTAGE1,
CTIF, CTSZ, CWF19L1, CYLC1, CYLC2, CYP19A1, DBT, DDX4, DIPK2B, DNAH3, DNAJC16, DOK2, DRICH1, DYRK1B, EEA1, EEF1B2, EPB41L5, ERN1, ETV3, EXTL1, FAM114A2, FAM13C, FAM162A, FAM186A, FAM20B,
FAM234B, FAM66D, FBXO42, FGF12, FGFR2, FKRP, FLJ20712, FLJ42627, FN3K, FOXN3-AS2, FRAS1, GALNS, GGA2, GK2, GMCL1, GNA12, GOLGA6A, GOLIM4, GPR3, GPR85, GTPBP10, HARS2, HCRT, HCRTR2, HES2,
HIF3A, HK2, HR44, HRH4, HSD17B10, HSF2, HTR6, HTR7P1, IFNA16, IFT70A, IGFALS, INHA, INTS3, JPH2, KAZN, KCNJ14, KIR3DS1, KIR3DX1, KLHL11, KPNA6, KRT37, LATS1, LCAT, LCMT2, LCOR,
LHCGR, LILRB5, LINC00588, LLPH, LOC100129648, LOC100130354, LOC100130741, LOC100505960, LOC100506571, LOC100507164, LOC283683, LRP6, LZTS1, M6PR, MAGIX, MAN1A2, MAP1A, MC2R, MCF2L2, MCM3AP, METTL2B, MFAP3L, MINDY2, MKLN1, MOCS1,
MPPED1, MTMR7, MUSK, MYCNOS, NACA, NDUFA2, NECAB3, NEK1, NFE2L2, NIPAL3, NMBR, NOX3, NPY2R, NPY4R, NPY6RP, NR1I2, NR2E3, NRSN2, NSD3, NUP214, NXF2, OCRL, ODF1, OGFR, OPRK1,
OPRM1, OR2W1, OSGIN2, OXCT1, P2RX6, PCDHB8, PCDHGB6, PCYOX1L, PDE11A, PDGFB, PI4K2A, PKN2, PMS2P2, PNPLA2, POLR2A, POU3F4, PPEF2, PPP4R4, PRKAG2, PRKN, PRO2964, PRX, PTPN22, PTPN9, PTPRJ,
PYGO1, RAD21L1, RAD51D, RARB, RENBP, RND2, RNF17, RNF40, RPGRIP1L, RPL4, RPL7, RPS14, RPS2, RPS2P45, RPS6KA6, RRN3P1, RS1, S100G, SCAMP1, SCAND2P, SCARB1, SCN10A, SCN11A, SCRN3, SEC14L4,
SEMA3F, SH3GL3, SHOC2, SIRT4, SLC20A2, SLC30A4, SLC39A9, SLC5A7, SLC6A2, SMAD6, SMG7-AS1, SNRNP27, SNTB2, SNX13, SOX12, SOX13, SP3P, SPAM1, SPTLC3, SQSTM1, SRC, STAT2, STEEP1, SWAP70, SYNGR4,
TAAR2, TAF12, TAF13, TAS2R4, TBX1, TCP10L, TCP10L3, TEX13A, TEX15, TEX41, TIGD6, TM9SF3, TMEM242, TMOD2, TNFSF9, TRPC3, TTPAL, UBA6, UBA7, UCP1, UNC5C, URB1, UST, VDAC1, VHL,
VPS53, WDR55, WRNIP1, YWHAH-AS1, ZBTB48, ZFP37, ZHX3, ZNF132, ZNF157, ZNF236, ZNF239, ZNF253, ZNF286A, ZNF287, ZNF3, ZNF343, ZNF355P, ZNF442, ZNF460, ZNF484, ZNF549, ZNF778, ZNF780B, ZNF816, ZSCAN32

Down-regulated or lower (300):
ACKR5, ACTG1, ADAM20, ADCK2, ADCY10, ADRA2B, AKAP8, ALOX12B, ALOX12P2, ALOXE3, AMPD1, ANKH, ANKRD10, AOC2, APOL5, ARMCX4, ATAD5, AVP, BEGAIN, BMP8B, BOK, BRD7P3, BRF1, BRSK2, BSPRY,
BTC, C13ORF41, C22orf46P, C2orf72, C3orf36, CACFD1, CACNA1B, CACNA1E, CACNA1I, CACNB1, CACNG5, CAMK2B, CARD10, CC2D1A, CCDC30, CCDC71, CCDC91, CCKAR, CD226, CD5, CD84, CDC14A, CDH8, CEP135, CEP41,
CFAP410, CHMP4A, CHRNA6, CHRNE, CHRNG, CLPS, CNGB1, COL5A3, COPE, CORT, CYP2R1, DENND6B, DGCR5, DHRS7, DIO3, DNAAF5, DNASE2B, DOK3, DRG2, DTNB, EFCAB6, EMSY, EWSR1, EXOSC1, FAM106A,
FAM153A, FAM182B, FAM204A, FCGR2C, FHOD1, FIS1, FNDC8, FOXN1, GABRD, GAD2, GDAP2, GGTLC2, GHRH, GIPR, GJA8, GJB4, GNGT1, GNRHR, GPLD1, GPR32, GPR45, GPR75, GRHPR, GRIP2, GRM2,
GRM8, GRPR, GTPBP1, H2AP, HAUS5, HBB, HCFC1, HCN4, HIVEP3, HLCS, HMGB1, HNF4G, HNRNPA2B1, HSPBP1, HTATSF1, HTR1D, IFNA21, IFNA6, IGHG1, IGKV1D-8, IL10, IL12RB1, IL23A, IL25, INO80D,
INSL6, IRS4, ITGB1BP2, KANK2, KAT5, KCNA10, KCNA4, KCNE2, KCNK13, KCNK7, KCTD2, KIF1C, KLF15, KPLCE, KRT38, KXD1, LAMB4, LINC01711, LMAN1L, LMTK1, LOC100287483, LOC100508797, LOC202181, LOC441601, LOC729164,
LOC79015, LRFN3, LRRC47, LRRC75B, LRRN2, LRTM1, LY6G6E, MAG, MAGEB4, MAGEC2, MAPK13, MAPK1IP1L, MAPK8IP1, MASP1, MBL1P, MBOAT7, MED25, MEPE, MINAR1, MKRN7P, MLL4, MPL, MRE11, MTHFS, MTNR1A,
MTRF1, MUC3A, MYL3, MYOZ1, NCAPH2, NDST1, NEB, NEU2, NPHP1, NPPC, NPVF, NR4A3, NTAQ1, NUP160, OCM2, OLAH, ONECUT1, OR10H1, OR12D2, OR1D2, OR1G1, OR2F1, OR2J2, OR2S2, OR7A10,
OXCT2, P2RX3, PBOV1, PCDHB1, PCDHB12, PCDHB13, PCDHB17P, PCDHGA3, PCDHGB5, PCNX2, PCSK6, PDAP1, PF4V1, PHLDB1, PLA2G2E, PLCH1, PNLIPRP1, POLR2I, POU2F3, PPP1R3A, PRDM1, PRDM13, PRKD3, PRPF19, PRPF31,
PUF60, RAB40A, RARG, RBM34, RCE1, RDH8, RECQL5, RFX3, RGS12, RGSL1, RNASEH2B, RPL24, RPL28, RPL3, RPL3L, RPS16, RPS28, RPS9, RTEL1, S100A5, S1PR2, SAP30BP, SARS2, SCARF1, SGK2,
SIGLEC7, SLC19A4P, SLC22A13, SLC28A2, SLC2A4, SLC34A1, SLC5A2, SLC8A1, SNX29, SNX29P2, SP2, SPINT3, SPR, SPTBN4, SRGAP2, STMN3, STUB1, SUGP1, TAS2R9, TBX5, TCF3, TCOF1, TEDAR, TEX13B, TMEM151B,
TMEM156, TNS4, TOX4, TP53TG5, TRDN, TREML2, TRPC2, TRPC5, TUBB7P, TULP3, UCP3, USP22, USP53, VENTX, VWA7, WNT10B, XCR1, XIST, YJU2, YWHAQ, ZFP64, ZIC4, ZNF384, ZNF550, ZNF821
